CPC015 HT29 6H-epirubicin hydrochloride-10.0
Homo sapiens, Enrichr library LINCS L1000 Chem Pert

Set type: genes differentially expressed after treatment with a drug or compound
Resource: https://clue.io/

Up-regulated or higher (91):
- AAK1 (AP2 associated kinase 1)
- ABI2 (abl interactor 2)
- AGER (advanced glycosylation end-product specific receptor)
- AGPAT5 (1-acylglycerol-3-phosphate O-acyltransferase 5)
- AP2B1 (adaptor related protein complex 2 subunit beta 1)
- APOA1 (apolipoprotein A1)
- APOE (apolipoprotein E)
- ARHGAP19 (Rho GTPase activating protein 19)
- ATF7IP (activating transcription factor 7 interacting protein)
- ATP6V0A1 (ATPase H+ transporting V0 subunit a1)
- BTD (biotinidase)
- CCL17 (C-C motif chemokine ligand 17)
- CCL4 (C-C motif chemokine ligand 4)
- CDC14A (cell division cycle 14A)
- CFLAR (CASP8 and FADD like apoptosis regulator)
- CLTB (clathrin light chain B)
- CNOT3 (CCR4-NOT transcription complex subunit 3)
- CNOT8 (CCR4-NOT transcription complex subunit 8)
- COCH (cochlin)
- COPE (coat protein complex I subunit epsilon)
- COPZ1 (coat protein complex I subunit zeta 1)
- COX7C (cytochrome c oxidase subunit 7C)
- CPSF7 (cleavage and polyadenylation specific factor 7)
- CSF2RA (colony stimulating factor 2 receptor subunit alpha)
- CYP1A2 (cytochrome P450 family 1 subfamily A member 2)
- DCAF11 (DDB1 and CUL4 associated factor 11)
- DECR2 (2,4-dienoyl-CoA reductase 2)
- DOCK6 (dedicator of cytokinesis 6)
- DOCK9 (dedicator of cytokinesis 9)
- GJB3 (gap junction protein beta 3)
- GPR85 (G protein-coupled receptor 85)
- GYG2 (glycogenin 2)
- HBB (hemoglobin subunit beta)
- HNRNPA3 (heterogeneous nuclear ribonucleoprotein A3)
- IDH3G (isocitrate dehydrogenase (NAD(+)) 3 non-catalytic subunit gamma)
- IER3IP1 (immediate early response 3 interacting protein 1)
- IFI44L (interferon induced protein 44 like)
- IFT81 (intraflagellar transport 81)
- IGF2R (insulin like growth factor 2 receptor)
- IGFALS (insulin like growth factor binding protein acid labile subunit)
- IL22RA1 (interleukin 22 receptor subunit alpha 1)
- IL27RA (interleukin 27 receptor subunit alpha)
- IQCC (IQ motif containing C)
- ITGB4 (integrin subunit beta 4)
- ITIH4 (inter-alpha-trypsin inhibitor heavy chain 4)
- JUN (Jun proto-oncogene, AP-1 transcription factor subunit)
- KDM4A (lysine demethylase 4A)
- KLHL20 (kelch like family member 20)
- LAMP2 (lysosome associated membrane protein 2)
- LIG3 (DNA ligase 3)
- LOC145678
- MFNG (MFNG O-fucosylpeptide 3-beta-N-acetylglucosaminyltransferase)
- MRPL24 (mitochondrial ribosomal protein L24)
- NEU2 (neuraminidase 2)
- NKAPD1 (NKAP domain containing 1)
- NOS2 (nitric oxide synthase 2)
- NOTCH2 (notch receptor 2)
- NOX4 (NADPH oxidase 4)
- NPAS1 (neuronal PAS domain protein 1)
- NPHS1 (NPHS1 adhesion molecule, nephrin)
- NPY (neuropeptide Y)
- NR3C1 (nuclear receptor subfamily 3 group C member 1)
- NR4A3 (nuclear receptor subfamily 4 group A member 3)
- NSUN6 (NOP2/Sun RNA methyltransferase 6)
- PATZ1 (POZ/BTB and AT hook containing zinc finger 1)
- PHC1 (polyhomeotic homolog 1)
- PPFIBP2 (PPFIB scaffold protein 2)
- PPIA (peptidylprolyl isomerase A)
- PPP1R7 (protein phosphatase 1 regulatory subunit 7)
- PRAMEF11 (PRAME family member 11)
- PRKCI (protein kinase C iota)
- PROM1 (prominin 1)
- PRPF18 (pre-mRNA processing factor 18)
- PTMA (prothymosin alpha)
- PTPN22 (protein tyrosine phosphatase non-receptor type 22)
- RADX (RPA1 related single stranded DNA binding protein, X-linked)
- RETSAT (retinol saturase)
- RFC5 (replication factor C subunit 5)
- RTN3 (reticulon 3)
- SPICE1 (spindle and centriole associated protein 1)
- TCF12 (transcription factor 12)
- TG (thyroglobulin)
- TM9SF1 (transmembrane 9 superfamily member 1)
- TP53AIP1 (tumor protein p53 regulated apoptosis inducing protein 1)
- UCP3 (uncoupling protein 3)
- YIPF1 (Yip1 domain family member 1)
- ZBTB24 (zinc finger and BTB domain containing 24)
- ZNF132 (zinc finger protein 132)
- ZNF329 (zinc finger protein 329)
- ZNF821 (zinc finger protein 821)
- ZNF83 (zinc finger protein 83)

Down-regulated or lower (150):
ABCA5 ABCA6 ABCF1 ABHD2 ADAMTS7 AGPS AICDA AIP AK2 ALOX12 ALX3 AMDHD2 ANGPTL2 ANKRD36BP2 ANXA5 AOX1 AP3S2 APEH APOC2 AQP1 ARHGAP25 ARHGAP32 ARID5B ARL4D ARPC2
ASMTL-AS1 ASPN ATP2C1 ATP6V1C1 ATP9A ATXN7L1 AUH AURKA BAD BCR C2 CA12 CA4 CACNA1I CALM1 CALML5 CARMIL1 CASP3 CBR3 CCL19 CD84 CDH10 CHI3L1 CHIC2 CHTOP
CLDN7 COL5A1 COL9A2 CREBBP CREBL2 CROCC CTF1 CTNND1 CTRL CTSD CYLD CYP27B1 CYP4A11 DAG1 DAXX DCTD DDIT4 DDX19A DEGS1 DMAC2L DNAL4 DNM1 DPP6 DSG2 EDA
EDNRB EED EGFR EIF4A1 ELAC1 EML3 EPO ESR1 EXOC3 FAM149A FAM149B1 FASN FCAR FERMT2 FGFR2 FKBP4 FTCD GJB1 GNA12 GNPDA1 GOSR1 GPX7 GRIN2C H3C12 HAND2
HCG4 HDAC6 HNRNPH2 HOXD10 HPRT1 HROB HS3ST1 HSD17B11 ICAM1 ICAM3 IFNA2 IL4R IQGAP1 JADE2 JMJD6 JPT2 KIF14 KLHL21 LIPA LPGAT1 MAP2K5 MNAT1 NNT NPRL2 NUP93
NUSAP1 OR2W1 OXCT1 PCM1 PLCB3 PLSCR3 PRPF31 PSMC6 RAB11FIP2 SH3BP5 SKIC2 SLC25A14 SMNDC1 SORBS3 SOX11 STAT3 STAT5B TASOR2 TCERG1 TMCO1 TMEM230 TP53BP1 TSR3 USP14 ZNF586
